Organism: Mus musculus
Source: Enrichr library RummaGEO DrugPerturbations 2025 (part 1 of 2)
Set type: genes differentially expressed after treatment with a drug or compound
Resource: https://rummageo.com/

Up-regulated or higher (1741):
6430548M08Rik, Aak1, Abcc8, Abcg4, Abhd17a, Abhd8, Abi2, Abi3bp, Ablim2, Ablim3, Abr, Abtb3, Acap3, Ache, Ackr1, Acot7, Actl6b, Actn1, Actr1b, Actr3b, Acvr1b, Acvr1c, Adam11, Adam22, Adam23,
Adamts3, Adap1, Adar, Adarb1, Adarb2, Adcy1, Adcy2, Adcy5, Adcyap1, Add2, Adgra1, Adgrb1, Adgrb2, Adgrb3, Adgrl1, Adgrl2, Adgrl3, Adra1d, Adra2c, Adrb1, Aff2, Aff3, Agap2, Agap3, Agbl4,
Aggf1, Agtpbp1, Ahcyl2, Ahi1, Ajap1, Ajm1, Ak5, Akap11, Akap5, Akap6, Akt3, Alcam, Aldoa, Alox12b, Amer3, Amph, Anapc2, Ank1, Ank2, Ank3, Ankrd13b, Ankrd13d, Ankrd33b, Ankrd34a, Ankrd34b,
Ankrd45, Ankrd63, Anks1b, Ano3, Ap1ar, Ap1s1, Ap2a1, Ap2a2, Ap2b1, Ap2m1, Ap3b2, Ap3m2, Apba1, Apba2, Apbb1, Apc, Hap1, Arel1, Arf3, Arfgef3, Arhgap20, Arhgap26, Arhgap32, Arhgap33, Arhgap35,
Arhgap44, Arhgdig, Arhgef17, Arhgef25, Arhgef4, Arhgef7, Arhgef9, Ark2c, Armcx1, Armcx4, Armh4, Arpp19, Arpp21, Arrb1, Asic1, Asic2, Asns, Asphd2, Astn1, Atcay, Atl1, Atmin, Atp1a1, Atp1a3, Atp1b1,
Atp2a2, Atp2b1, Atp2b2, Atp2b3, Atp2b4, Atp5if1, Atp6v0a1, Atp6v0c, Atp6v0e2, Atp6v1a, Atp6v1b2, Atp6v1c1, Atp6v1d, Atp6v1g2, Atp8b2, Atp9a, Atrnl1, Atxn1, Atxn7l3, Auts2, Azin2, B3galnt1, B3gat1, B3gat3, B4galnt1,
B4galnt4, B4galt2, B4galt6, Bag4, Baiap2, Basp1, Bbln, Bbs1, Bcat1, Bcl11a, Bcl11b, Bcl2l2, Bcl7a, Bcr, Bdnf, Bean1, Begain, Bend6, Bex2, Bex3, Bhlhe22, Bicdl1, Blacat1, Bltp3b, Bmerb1,
Bmp3, Bnip5, Bok, Braf, Bri3bp, Brinp1, Brinp2, Brsk1, Brsk2, Bsn, Btbd10, Btbd3, Btbd8, Btrc, C1ql3, C1qtnf4, C2cd2l, C2cd4c, Ca10, Ca11, Cabp7, Cacna1a, Hpca, Cacna1b, Cacna1c, Cacna1e,
Cacna1g, Cacna1h, Cacna1i, Cacna2d1, Cacna2d3, Cacnb1, Cacnb2, Cacnb3, Cacnb4, Cacng2, Cacng3, Cacng7, Cacng8, Cadm3, Cadps, Cadps2, Calb1, Calm1, Calm2, Calm3, Caln1, Caly, Camk1d, Camk1g, Camk2a,
Camk2b, Camk2n1, Camk2n2, Camk4, Camkk1, Camkk2, Camkv, Camsap3, Camta1, Camta2, Cap2, Capn1, Carmil2, Castor2, Cbarp, Cbln2, Cbx5, Cbx6, Ccbe1, Ccdc106, Ccdc148, Ccdc149, Ccdc177, Ccdc3, Ccdc85a,
Ccdc85b, Ccdc85c, Ccdc92, Ccdc92b, Cckbr, Ccl27a, Ccn3, Ccny, Ccsap, Cd200, Cdh12, Cdh13, Cdh18, Cdh22, Cdh7, Cdh8, Cdh9, Cdhr1, Cdk14, Cdk16, Cdk17, Cdk5r1, Cdk5r2, Cdkl1, Cdkl2,
Cdkl5, Cds1, Cds2, Celf1, Celf2, Celf3, Celf4, Celf5, Celf6, Celsr2, Celsr3, Cend1, Cenpb, Cep170b, Cers6, Cfap69, Cfap90, Cgref1, Chchd6, Chd3, Chd5, Chga, Chgb, Chl1, Chn1,
Chpf, Chpf2, Chrd, Chrm1, Chrm2, Chrm3, Chrm4, Chrna4, Chrnb2, Chst1, Chst15, Chsy3, CKMT1B, Clec16a, Clec2l, Clmp, Clstn1, Clstn2, Clstn3, Clvs1, Clvs2, Cmip, Cmtm4, Cnih2, Cnih3,
Cnksr2, Cnnm1, Cntn1, Cntn3, Cntnap1, Cntnap2, Cntnap3, Cntnap4, CNTNAP5, Cobl, Coch, Col19a1, Col24a1, Col25a1, Col5a1, Col6a1, Col6a2, Copg1, Coro6, Cort, Cox4i1, Cox5b, Cox6a1, Cox6c, Cox8a,
Coxfa4, Cpeb3, Cplx1, Cplx2, Cpne4, Cpne5, Cpne6, Cpne7, Cpne9, Cpt1c, Cracd, Cracdl, Creg2, Crhbp, Crhr1, Crmp1, Crocc, Crtac1, Crtc1, Csmd1, Csmd2, Csnk1g2, Csrnp3, Ctnna2, Ctnnd2,
Cttnbp2, Ctxn1, Cux2, Cx3cl1, Cxadr, Cxxc4, Cyb561, Cyfip2, Cygb, Cyld, Cyp19a1, Cyp46a1, Cyp4x1, Cyria, D130043K22Rik, D630045J12Rik, Dab2ip, Dact2, Dact3, Dagla, Dapk1, Dbn1, Dcaf5, Dcaf6, Dcaf7,
Dclk1, Dclk3, Dctn1, Dcun1d4, Dcx, Ddn, Ddx25, Dennd6b, Dgkb, Dgke, Dgkg, Dgkh, Dgki, Dgkz, Cit, Diaph1, Dip2c, Diras1, Diras2, Disp2, Dlg3, Dlg4, Dlgap1, Dlgap2, Dlgap3,
Dlgap4, Dlk2, Dmtn, Dmxl2, Dnajb5, Dnajc27, Dnajc5, Dnajc6, Dnal1, Dnm1, Dnm1l, Doc2a, Doc2b, Dock3, Dok6, Dpcd, Dpf1, Dpp10, Dpp6, Drp2, Dpysl4, Dpysl5, Drc1, Drosha, Dscam,
Dtnb, Dusp14, Dusp8, Dync1i1, Dynll2, Dzank1, Dzip1, Dzip3, Eef1a2, Efna3, Egr3, Egr4, Ehmt2, Elapor1, Elavl2, Elavl4, Elfn1, Elfn2, Elmod1, Elovl4, Eml5, Enah, Enc1, Eno2, Ensa,
Entpd3, Entpd6, Entrep2, Entrep3, Epb41l1, Epb41l4b, Epha10, Epha4, Epha5, Epha6, Epha7, Ephb6, Ephx4, Epn1, Epop, Erc2, Ergic1, Erich3, Esrrg, Etnk1, Exph5, Extl1, Extl2, Faah, Fabp3,
Faim2, Fam124a, Fam131a, Fam131b, Fam135b, Fam163b, Fam169a, Fam171a2, Fam174b, Fam20b, Fam219a, Fam234b, Fam241b, Fam43b, Fam78b, Fam81a, Fam8a1, Fat3, Faxc, Fbll1, Fbxl16, Fbxl19, Fbxl2, Fbxo31, Fbxo34,
Fbxo41, Fbxw7, Fcho1, Fem1b, Fgf12, Fgf13, Fgf14, Fhip1b, Fhl2, Fhod3, Fibcd1, Fkbp1a, Flot1, Flot2, Flrt2, Flrt3, Flywch1, Fnbp1l, Fndc9, Fras1, Frmpd3, Frmpd4, Frrs1l, Fstl4, Fstl5,
Fxyd6, Fxyd7, Rufy3, Fzd3, G3bp2, Gabarapl1, Gabbr1, Gabbr2, Gabra1, Gabra2, Gabra3, Gabra4, Gabra5, Gabrb2, Gabrb3, Gabrd, Gabrg2, Gabrg3, Gad1, Gad2, Gal3st3, Galnt13, Galnt9, Gap43, Garnl3,
Gas2l1, Gas7, Gdap1, Gdap1l1, Gfap, Gfod1, Gfra2, Gfra4, Ggt7, Galt, Git1, Glce, Glra2, Glra3, Gls2, Gls, Glt1d1, Glt8d2, Gnal, Gnas, Gnb1, Gnb5, Gng13, Gng2, Gng3, Gng4,
Gng7, Gnl1, Gnl3l, Golga7b, Got1, Got2, Gpm6a, Gpr12, Gpr135, Gpr137c, Gpr158, Gpr162, Gpr22, Gpr26, Gpr27, Gpr52, Gpr61, Gpr83, Gpr85, Gpr88, Gprasp1, Gprasp2, Gprin1, Gprin3, Gramd1b,
Gramd2a, Grb10, Greb1l, Grem2, Gria1, Gria2, Gria3, Gria4, Grid1, Grik3, Grik4, Grik5, Grin1, Grin2a, Grin2b, Grin2d, Grin3a, Grip1, Grm1, Grm2, Grm4, Grm5, Grm7, Gsg1l, Gsk3a,
Gucy1b1, Guk1, H1f10, Habp4, Hapln4, Hcn1, Hcn4, Hectd4, Hecw1, Herc1, Herc3, Hipk4, Hivep2, Hk1, Hkdc1, Homer1, Homer2, Hook1, Hpcal4, Hras, Hrh3, Hrk, Hs3st2, Hs3st4, Hs6st2,
Hsf4, Hspa12a, Hspa4l, Htr1a, Htr1b, Htr2a, Htr2c, Htr5a, Hycc2, Ica1, Ica1l, Icam5, Ids, Igfbp6, Igfn1, Igip, Igsf21, Igsf8, Igsf9b, Ikzf4, Il17d, Il1rapl1, Ildr2, Ilrun, Impact,
Ina, Inha, Inka2, Inpp4a, Inpp5j, Insyn1, Ipcef1, Ipo9, Iqgap2, Iqsec1, Iqsec2, Iqsec3, Irgq, Isca1, Islr2, Itm2c, Itpka, Itpr1, Itsn1, Jakmip1, Jazf1, Josd1, Jph3, Jph4, Jsrp1,
Kalrn, Kbtbd11, Kcna4, Kcnab1, Kcnab2, Kcnab3, Kcnb1, Kcnb2, Kcnc1, Kcnc2, Kcnc3, Kcnc4, Kcnd2, Kcnd3, Kcnf1, Kcng1, Kcng3, Kcnh1, Kcnh2, Kcnh3, Kcnh4, Kcnh5, Kcnh7, Elk1, Kcnip1,
Kcnip2, Kcnip4, Kcnj11, Kcnj3, Kcnj4, Kcnj6, Kcnj9, Kcnk3, Kcnk4, Kcnk9, Kcnma1, Kcnmb4, Kcnq2, Kcnq3, Kcnq5, Kcns1, Kcns2, Kcnt1, Kcnt2, Kcnv1, Kctd1, Kctd16, Kctd17, Khdrbs3, KIAA1217,
KIAA1549L, Kif17, Kif1a, Kif26b, Kif3c, Kif5a, Kif5b, Kif5c, Kifap3, Kifc2, Klc1, Klc2, Klf5, Klhl22, Klhl23, Klhl26, Klhl29, Klhl3, Klhl34, Krt222, Krt77, Krt9, Ksr2, L1cam, L3mbtl1,
Lamc2, Lamp5, Lancl1, Lancl2, Large1, Lcmt1, Ldb2, Lgi1, Lgi2, Lhfpl4, Lin7a, Lin7b, Lingo1, Lingo2, Lingo3, Lmo3, Lmo4, Lmo7, Lmtk2, Lmtk3, Lnx1, LOC728392, LOC728743, Lonrf2, Lpgat1,
Lratd1, Lrfn1, Lrfn2, Lrfn5, Lrp11, Lrp3, Lrrc24, Lrrc26, Lrrc4, Lrrc4c, Lrrc55, Lrrc7, Lrrc73, Lrrk2, Lrrn2, Lrrn3, Lrrtm1, Lrrtm3, Lrrtm4, Lrtm2, Lsamp, Ltk, Ly6h, Lynx1, Lypd1,
Lyrm9, Lzts1, Lzts3, Macrod2, Madd, Maged1, Magee1, Magee2, Bap1, Mal2, Mamld1, Maneal, Map1a, Map1b, Map2, Map2k1, Map2k4, Map3k10, Map3k12, Map3k13, Map3k9, Map6, Map7d2, Map9, Mapk1,
Mapk10, Mapk11, Mapk8, Mapk8ip2, Mapk8ip3, Mapk9, Mapre3, Marchf11, Marchf4, Marchf9, Mark1, Mas1, Mast1, Mast2, Matk, Matn2, Matr3, Lpcat4, Mboat7, Mcf2l, Mchr1, Mctp1, Mdh1, Me3, Meaf6,
Mecp2, Med24, Medag, Mef2c, Megf8, Megf9, Meis2, Mest, Mfn2, Mgat3, Mgat5b, Mgst3, Mib1, Mical2, Micu3, Miga1, Minar2, Mink1, Minpp1, Mkx, Mlip, Mllt11, Mllt6, Mmd, Mmp16,
Mmp17, Mmp24, Mn1, Morn4, Pfn2, Mpp2, Mpp3, Mpped1, Mprip, Mrtfb, Msl1, Mta3, Mtch1, Mtcl1, Mtfp1, Mtmr7, Mtpn, Mturn, Mtus2, Mycbp2, Myh10, Myh7, Myo16, Myo5a, Myo5b,
Myoc, Mypop, Myrip, Myt1l, Nalcn, Nalf1, Nalf2, Nanos1, Nap1l1, Nap1l2, Nap1l3, Nap1l5, Napb, Napg, Nat14, Nat8l, Nbea, Ncald, Ncdn, Nceh1, Nckap1, Ncoa7, Ncs1, Ndfip1, Ndn,
Ndrg3, Ndrg4, Necab1, Necab2, Necab3, Necap1, Nedd4l, Nefh, Nefl, Nefm, Negr1, Nell1, Nell2, Neto1, Neto2, Neurl1a, Neurl1b, Neurod2, Neurod6, Nexmif, Nfe2l1, Ngef, Nhsl2, Nkiras1, Nlgn2,
Nlgn3, Nlk, Nmnat2, Nmt2, Arc, Nol4, Nol6, Nos1, Nos1ap, Nova2, Npas2, Npas4, Npdc1, Nphp4, Nptn, Nptx1, Nptx2, Nptxr, Npy, Npy1r, Npy5r, Nrcam, Nrg2, Nrg3, Nrgn,
Nrip3, Nrn1, Nrsn1, Nrsn2, Nrxn2, Nrxn3, Nsf, Nsg1, Nsg2, Nsmf, Ntm, Ntng1, Ntng2, Ntrk3, Nudcd3, Nudt14, Nudt3, Numbl, Nwd2, Nxph1, Nxph3, Nyap1, Nyap2, Ociad2, Ogfod1,
Olfm1, Olfm2, Olfm3, Opcml, Oprd1, Oprl1, Osbpl10, Osbpl3, Osbpl5, Osbpl6, Otof, Otud7a, Pacsin1, Pak3, Pak6, Palm, Panx2, Paqr9, Parp6, Pbx1, Pcbp3, Pcdh1, Pcdh7, Pcdh8, Pcdha1,
Pcdha10, Pcdha11, Pcdha12, Pcdha2, Pcdha5, Pcdha8, Pcdhac2, Pcdhb14, Pcdhgc4, Pcdhgc5, Pcgf2, Pclo, Pcmt1, Pcnx2, Pcp4, Pcsk1, Pcsk1n, Pcsk2, Pcsk5, Pde10a, Pde1a, Pde1b, Pde2a, Pde4a, Pde4d,
Pdlim7, Pdp1, Pdpk1, Pdxk, Pdxp, Pdyn, Pdzd2, Pdzd4, Pdzrn3, Pebp1, Peli3, Penk, Pfkp, Pgam1, Pgbd5, Pgm2l1, Pgr, Pgrmc1, Phactr1, Phf24, Phospho1, Phyhip, Pi4ka, Pianp, Pink1,
Pip4k2b, Pip5k1c, Pitpna, Pitpnm1, Pitpnm2, Pitpnm3, Pja1, Pja2, Pkia, Pkm, Pknox2, Pkp4, Plaat1, Plcb1, Plch2, Plcxd1, Plcxd2, Pld3, Plec, Plekha6, Plekhb2, Plekhg5, Plk5, Plpp6, Plppr2,
Plppr3, Plppr4, Plppr5, Plxna1, Plxna2, Plxna4, Plxnc1, Plxnd1, Pnck, Pnma2, Pnma3, Pnma8a, Pnma8b, Pnma8c, Podxl2, Rbp4, Polr2m, Pou6f1, Ppargc1b, Ppfia2, Ppfia3, Ppip5k1, Ppm1a, Ppm1e, Ppm1l,
Ppme1, Ppp1r12b, Ppp1r16a, Ppp1r1a, Ppp1r37, Ppp1r9a, Ppp1r9b, Ppp2r1a, Ppp2r2b, Ppp2r2c, Ppp3ca, Ppp3cb, Ppp3r1, Ppp4r4, Prdm8, Prepl, Prickle2, Prkaa2, Prkaca, Prkacb, Prkag2, Prkar1a, Prkar1b, Prkar2b, Prkca,
Prkcb, Prkce, Prkcg, Prkcz, Prkg2, Prmt8, Prr36, Prr7, Prrc2b, Prrg3, Prrt1, Prrt2, Prrt3, Prss12, Prxl2b, Psd, Psd3, Pter, Ptk2b, Ptpn3, Ptpn5, Ptprn, Ptprn2, Ptprs, Ptprt,
Ptpru, Purb, R3hdm1, R3hdm2, R3hdm4, Rab11fip3, Rab11fip4, Rab15, Rab26, Rab27b, Rab3a, Rab3b, Rab3c, Rab40b, Rab6a, Rab6b, Rab9b, Rabgap1l, Rabl6, Ralyl, Rangap1, Rap1gap, Rap1gap2, Rap2b, Rapgef2,
Rapgef4, Rapgefl1, Raph1, Rasal1, Rasal2, Rasd2, Rasgef1a, Rasgef1c, Rasgrf1, Rasgrf2, Rasgrp1, Rasl10a, Rasl10b, Rbfox1, Rbfox2, Rbfox3, Rbm24, Reep1, Reep2, Rell2, Reln, Reps2, Resp18, Retreg2, Rgs11,
Rgs14, Rgs17, Rgs7, Rgs7bp, Rgs8, Rgs9, Rhbdl1, Rhof, Rimbp2, Rims1, Rims2, Rims3, Rims4, Rin1, Cck, Ripor2, Rit2, Rnf10, Rnf11, Rnf112, Rnf14, Rnf150, Rnf157, Rnf187, Rnf208,
Rnf227, Rnft2, Robo2, Robo3, Rph3a, Rprml, Rps6ka2, Rps6kl1, Rpusd1, Rragd, Rrp1, Rskr, Rspo2, Rtl1, Rtl6, Rtn1, Rtn2, Rtn3, Rtn4r, Rtn4rl2, Rundc3a, Rundc3b, Runx2, Rusc1, Rxfp1,
Ryr1, Ryr2, Ryr3, Cabp1, Sacs, Samd10, Samd12, Samd14, Sarm1, Satb1, Satb2, Scai, Scamp1, Scg2, Scg5, Scn1a, Scn1b, Scn2a, Scn2b, Scn3a, Scn3b, Scn4b, Scn8a, Scrn1, Scrt1,
Scrt2, Scube1, Sdk2, Sdr39u1, Sel1l3, Selenow, Sema3a, Sema4f, Sema6b, Septin3, Septin5, Septin6, Sergef, Serinc1, Serp2, Serpini1, Sertm1, Sestd1, Sez6, Sez6l, Sfxn3, Sgip1, Sgsm1, Sgsm2, Sgtb,
Sh2d5, Sh3gl2, Sh3rf3, Shank1, Shank2, Shank3, Shc2, Shc3, Shf, Shfl, Shisa6, Shisa7, Shisal1, Sidt1, Sipa1l1, Slc12a5, Slc16a11, Slc17a7, Slc1a1, Slc22a17, Slc24a3, Slc24a4, Slc25a12, Slc25a14, Gda,
Slc25a22, Slc25a23, Slc26a4, Slc2a13, Slc2a3, Slc2a6, Slc30a3, Slc32a1, Slc35f1, Slc35f3, Slc35f4, Slc38a1, Slc39a10, Slc45a1, Slc4a10, Slc4a3, Slc4a8, Slc6a15, Slc6a17, Slc6a4, Slc6a7, Slc7a14, Slc7a4, Slc8a1, Slc8a2,
Slc9a5, Slc9a6, Slco4c1, Slit2, Slit3, Slitrk1, Slitrk3, Slitrk4, Slitrk5, Smarca1, Smarca2, Smarcc2, Smim10l2a, Smim13, Smim43, Smoc2, Smpd3, Sms, Snap25, Snap47, Snap91, Snca, Sncb, Snph, Snrpn,
Sntg1, Sobp, Socs5, Socs7, Sod2, Sorbs2, Sorcs3, Sorl1, Sowaha, Sowahb, Spata2l, SPATA31F1, Spata31f3, Speg, Sphkap, Spire2, Spns1, Spock1, Spock2, Spop, Spred3, Sprn, Spryd3, Sptan1, Sptb,
Sptbn1, Sptbn2, Sptbn4, Srcin1, Srgap3, Srpk2, Srr, Srrm3, Srrm4, Srsf12, Srxn1, Ss18l1, Ssbp3, Sst, Sstr2, Sstr3, Sstr4, Ssx2ip, St3gal2, St6gal2, St6galnac6, St8sia1, St8sia3, St8sia5, Stac2,
Stau2, Stim2, Stk25, Stk32c, Stmn2, Stmn3, Strbp, Strip2, Stum, Stx1a, Stx1b, Stxbp1, Stxbp5l, Sub1, Suds3, Sugp2, Sult2b1, Sult4a1, Susd4, Sv2a, Sv2b, Sv2c, Svop, Syn1, Syn2,
Syndig1, Syngap1, Syngr1, Syngr3, Synj1, Synpo, Synpr, Syp, Syt1, Syt12, Syt13, Syt16, Syt17, Syt2, Syt3, Syt4, Syt5, Syt6, Syt7, Tac1, Tacc2, Tafa1, Tafa2, Tafa5, Tbc1d24,
Tbc1d30, Tbr1, Tcaf1, Tceal3, Tceal5, Tcf20, Tcf25, Tef, Tenm1, Tenm2, Tenm4, Tesc, Them6, Thra, Thrb, Thy1, Tiam1, Tiam2, Tlcd3b, Tle5, Tln2, Tmcc2, Tmem121b, Tmem130, Tmem132a,
Tmem132b, Tmem132d, Tmem132e, Tmem145, Tmem150c, Tmem151b, Tmem158, Tmem178, Tmem179, Tmem181a, Tmem191, Tmem198, Tmem200a, Tmem240, Tmem25, Tmem271rt, Tmem38a, Tmem59l, Tmem63c, Tmem8b, Tmtc1, Tmx4, Tnik, Tnk2, Tnpo2

Gene list: GSE92457 9 V 10 ETHANOL MOUSE
Study: GSE92457
